LJP008 HCC515 24H-(-)-JQ1-10
Homo sapiens, Enrichr library LINCS L1000 Chem Pert

Set type: genes differentially expressed after treatment with a drug or compound
Resource: https://clue.io/

Up-regulated or higher (27):
- EPHX1 (epoxide hydrolase 1)
- ENPP1 (ectonucleotide pyrophosphatase/phosphodiesterase 1)
- WFS1 (wolframin ER transmembrane glycoprotein)
- H2AC6 (H2A clustered histone 6)
- ID1 (inhibitor of DNA binding 1)
- SHC1 (SHC adaptor protein 1)
- DUSP6 (dual specificity phosphatase 6)
- DUSP10 (dual specificity phosphatase 10)
- H2BC12L (H2B clustered histone 12 like)
- ZSCAN18 (zinc finger and SCAN domain containing 18)
- H2BC6 (H2B clustered histone 6)
- H1-2 (H1.2 linker histone, cluster member)
- ZBTB35 (zinc finger and BTB domain containing 35)
- H2BC5 (H2B clustered histone 5)
- GPX4 (glutathione peroxidase 4)
- DHRS2 (dehydrogenase/reductase 2)
- METRN (meteorin, glial cell differentiation regulator)
- H2BC9 (H2B clustered histone 9)
- H2BC12 (H2B clustered histone 12)
- FKBP1B (FKBP prolyl isomerase 1B)
- RPS4Y1 (ribosomal protein S4 Y-linked 1)
- RHOB (ras homolog family member B)
- BNIP3L (BCL2 interacting protein 3 like)
- BPHL (biphenyl hydrolase like)
- AKR7A3 (aldo-keto reductase family 7 member A3)
- MT1X (metallothionein 1X)
- SST (somatostatin)

Down-regulated or lower (58):
- ANXA3 (annexin A3)
- APOBEC3B (apolipoprotein B mRNA editing enzyme catalytic subunit 3B)
- APOD (apolipoprotein D)
- AUTS2 (activator of transcription and developmental regulator AUTS2)
- BEX3 (brain expressed X-linked 3)
- BTN3A2 (butyrophilin subfamily 3 member A2)
- CALML5 (calmodulin like 5)
- CCL19 (C-C motif chemokine ligand 19)
- CCNA2 (cyclin A2)
- CDC20 (cell division cycle 20)
- CDH3 (cadherin 3)
- COL4A2 (collagen type IV alpha 2 chain)
- CRABP2 (cellular retinoic acid binding protein 2)
- CSTA (cystatin A)
- CXCL1 (C-X-C motif chemokine ligand 1)
- ELF5 (E74 like ETS transcription factor 5)
- EPAS1 (endothelial PAS domain protein 1)
- GABRE (gamma-aminobutyric acid type A receptor subunit epsilon)
- GATA3 (GATA binding protein 3)
- GRWD1 (glutamate rich WD repeat containing 1)
- HOPX (HOP homeobox)
- IDI1 (isopentenyl-diphosphate delta isomerase 1)
- IGHD (immunoglobulin heavy constant delta)
- IGL (immunoglobulin lambda locus)
- JCHAIN (joining chain of multimeric IgA and IgM)
- KIF20A (kinesin family member 20A)
- KRT1 (keratin 1)
- KRT14 (keratin 14)
- KRT17 (keratin 17)
- KRT6B (keratin 6B)
- KYNU (kynureninase)
- LEF1 (lymphoid enhancer binding factor 1)
- MNDA (myeloid cell nuclear differentiation antigen)
- MREG (melanoregulin)
- MS4A3 (membrane spanning 4-domains A3)
- MYOF (myoferlin)
- NES (nestin)
- NKX3-1 (NK3 homeobox 1)
- NR2F2 (nuclear receptor subfamily 2 group F member 2)
- PIGB (phosphatidylinositol glycan anchor biosynthesis class B)
- PLAC8 (placenta associated 8)
- PYCR1 (pyrroline-5-carboxylate reductase 1)
- RPIA (ribose 5-phosphate isomerase A)
- S100A9 (S100 calcium binding protein A9)
- SERPINB13 (serpin family B member 13)
- SERPINB2 (serpin family B member 2)
- SERPINB4 (serpin family B member 4)
- SFRP1 (secreted frizzled related protein 1)
- SLC2A6 (solute carrier family 2 member 6)
- SORBS3 (sorbin and SH3 domain containing 3)
- STK26 (serine/threonine kinase 26)
- TARP (TCR gamma alternate reading frame protein)
- TCN1 (transcobalamin 1)
- TFAP2A (transcription factor AP-2 alpha)
- TRIM14 (tripartite motif containing 14)
- TYRP1 (tyrosinase related protein 1)
- VCAN (versican)
- VDAC1 (voltage dependent anion channel 1)
